# 28d ETP

Organism: Rattus norvegicus
Source: Enrichr library TG GATES 2020
Set type: genes differentially expressed in rat or human cells and tissues after a compound
Resource: https://toxico.nibiohn.go.jp/english/

Genes (195):
Lyve1, Nlk, Rbl1, Rtn4, Gorab, Cyrib, Upb1, Arnt2, Nsmce3, Ggt5, Sptb, Mcu, Sema6a, Cmya5, Mesd, Bpgm, Mypop, Pacs1, Mkrn1, Emp1, Tnrc6a, Spart, Fabp5, Galnt2, Apol7a,
Rbm26, Lim2, Mbtd1, Arhgef3, Hycc2, Clcn3, Pnrc1, Dock11, Rtn3, Bbs5, Sytl1, Cfd, Nipal2, Abi3bp, Erap1, Hnrnpa1, Cemip2, Papss2, Trpm7, Anxa3, Tstd3, Elf1, Rab11a, Lrrc4, Pclaf,
Rbm39, Klf6, Minar2, Ptprs, Prss32, Micu2, Tpd52, Ifit2, Marcks, C5h9orf152, Syne2, Ap1s2, Ascc3, Msh3, Tceal1, Ermard, F2r, Cavin2, Cybb, Ankrd45, Lrp11, Map4k4, Nudcd2, Ms4a6a, Sesn1,
Mfap3, Mx1, Tusc3, Pdcl1-ps1, Gipr, Sh3yl1, Pfkl, Veph1, Cytip, Ccng2, Hivep1, Ildr2, Ermp1, Pdgfrb, Pnisr, Zfp68, Tdp2, Dapk1, Sparc, Serpinh1, Cdc50b, Atosa, Cnot6l, Slurp2, Id1,
Bpifb2, Fam149a, Creg1, Psme4, Abraxas1, Zfp292, Tbc1d31, Ppih, Emc9, Ssx2ip, Wwc2, Magi3, Nectin2, Hnrnpul1, Hpf1, Selenow, Csnk2a1, Capn2, Arhgap12, Erp44, Arl6, Hnrnpm, Klrg1, Fer1l5, Dnajc24,
Gal3st4, Klhl7, Ube2d3, Ifi44l, Fgl2, Tnfaip3, Trafd1, L3hypdh, Cyp4a1, Hnrnpll, Ate1, Fosl2, Cyp26b1, Mgll, Mtap, Tbl1xr1, Psmb8, Gpam, Phf20l1, Sdc1, LOC100912449, Igll2, Agl, Slc6a4, Fancc,
Spc24, Zcrb1, Ppm1k, Fnip1, Tap2, Atp8b1, Zfhx3, Cep70, Osbpl3, Pspc1, Mmp14, Dsc2, Ccdc66, Loxl2, Zdhhc2, Phf14, Tspan3, Lrp5, Cfap36, Vxn, Rcn2, Lyz2, Popdc2, Pdgfc, Hook3,
Prlr, Il7r, Nrep, Cldn19, Hspa4l, Ly6e, Col1a2, Simc1, Spin2b, Ddx60, Mocos, Akip1, Nmnat3, Fcna, Mx2, Tpr, Gpcpd1, Parm1, Tet3, Pla2g4a
